Compound: cefaclor
Species: Homo sapiens
Database: DSigDB
Evidence: expression signature from Connectivity Map microarrays

Down in HL60 cells (1):
- SLC16A3 (solute carrier family 16 member 3)

Up in HL60 cells (2):
NPM3, LINC00273

Down in PC3 cells (13):
- ABO (ABO, alpha 1-3-N-acetylgalactosaminyltransferase and alpha 1-3-galactosyltransferase)
- DMP1 (dentin matrix acidic phosphoprotein 1)
- FLT3LG (fms related receptor tyrosine kinase 3 ligand)
- GRM8 (glutamate metabotropic receptor 8)
- MLLT10P1 (MLLT10 pseudogene 1)
- NRG1 (neuregulin 1)
- PDX1 (pancreatic and duodenal homeobox 1)
- POLH (DNA polymerase eta)
- PTGER3 (prostaglandin E receptor 3)
- SMARCE1P2 (SMARCE1 pseudogene 2)
- SPAG8 (sperm associated antigen 8)
- SSX1 (SSX family member 1)
- ZC3H7B (zinc finger CCCH-type containing 7B)

Up in PC3 cells (5):
- STK16 (serine/threonine kinase 16)
- MRPS12 (mitochondrial ribosomal protein S12)
- TSPAN4 (tetraspanin 4)
- MPDU1 (mannose-P-dolichol utilization defect 1)
- CYB561 (cytochrome b561)
